Organism: Homo sapiens
Source: Harmonizome dataset Tahoe Therapeutics Tahoe 100M Perturbation Atlas
Set type: drug perturbation
Association: gene-drug perturbation associations by differential expression of gene following drug perturbation
Measurement: gene expression by RNA-seq

Increased expression (100):
AKAP12, ITPR2, HSP90AB1, ERRFI1, MDGA2, TPM3, AFF3, GOLGB1, YBX3, MCL1, EIF4G3, EEF1A1, RAB7A, GBE1, HNRNPA2B1, DST, THSD4, MACF1, HSP90AA1, SCD, MTHFD1L, IMMP2L, INTS6, NPM1, DNAJA1,
FNDC3B, DNAJC5, AGAP1, HSPA5, KCNMA1, HSPA8, ASH1L, HSP90B1, ZSWIM6, PPP6R3, HIVEP2, DOCK5, CANX, ERO1A, ZCCHC7, AEBP2, PDE4D, PDLIM5, LRPPRC, VMP1, ATXN1, PRH1, RABGAP1L, DSPP, EXOC4,
GPHN, FOS, MYH9, CCT3, PTK2, ATF6, PRELID2, MBD5, ARIH1, GRAMD1B, WNT2B, VCP, ERC1, WWOX, TAS2R14, ANO6, GAPDH, HOMER1, TRIP12, TRA2A, MCTP1, FMNL2, COPA, ITGA2, HDLBP,
ASPH, MTHFD2, ASAP1, LOC102724023, GPATCH2L, TANC2, PRKCE, RIMS2, VPS13B, PITPNC1, APLP2, SIK3, PPP1R15A, SVIL, ETS1, AHNAK, SAMD4A, HSPH1, CNOT4, TLN1, PATJ, NF1, SMG1, PDE10A, YBX1

Decreased expression (100):
PABPC1, TXNRD1, TFPI2, CAPZA1, POLR2A, EGR1, TOP2A, WSB1, RTN4, RUSC2, SLC2A3, PHIP, PFN1, ZMYM2, LATS2, CCNL1, TMEM165, NCAPD2, MIS18BP1, POTEF, GATAD2B, SRGAP1, MYL12B, XPO1, PTPN12,
ARID2, RPLP0, RPL35A, SMC4, PHLDA1, VDAC1, UBE2H, NUCKS1, SPRED2, HMGA1, MAP3K14, ARL6IP1, TRPC4AP, RNF38, KLF7, RNF145, RB1CC1, BBX, PIP5K1A, GPSM2, ADAM9, NPEPPS, PRR11, PAFAH1B1, SEPTIN7,
ATXN2, TNPO3, MAP3K2, RICTOR, PCNX1, DLGAP5, FBXO34, CDK19, ZMYND8, HP1BP3, TAB2, RBPJ, KHDRBS1, PCBP2, ZFR, FHL2, MARCHF6, PPIG, SINHCAF, BUB1, NEK7, WASF2, MT1X, ANKRD36B, RPL23,
TMPO, ANKRD28, BRD8, SGO2, STIL, ZNF292, PNISR, CDC27, ATP5F1B, RASSF8, KMT2D, OGA, UBE2G1, NEMF, CCT4, SMURF1, KIF18B, LDHB, ADAM17, POGZ, IGF2, KIF2C, SRPK2, KMT2E, ETNK1

Gene set: MK-3903_NCI-H23
MK-3903 perturbation in NCI-H23 cell line (Tahoe Therapeutics)
